# CC-05-MK46_10uM

Organism: Homo sapiens
Source: Harmonizome dataset NIBR DRUG-seq U2OS MoA Box Gene Expression Profiles
Set type: drug perturbation
Association: gene-drug perturbation associations by differential expression of gene following drug perturbation
Measurement: gene expression by RNA-seq

Dose=10uM, (RS)-4-Carboxy-3-hydroxyphenylglycine (Novartis, 1297)

Increased expression (9):
- FKBP1A (FKBP prolyl isomerase 1A)
- RPL27A (ribosomal protein L27a)
- GPX4 (glutathione peroxidase 4)
- RPL37 (ribosomal protein L37)
- HDAC5 (histone deacetylase 5)
- VIM (vimentin)
- ANAPC11 (anaphase promoting complex subunit 11)
- RPS16 (ribosomal protein S16)
- ROMO1 (reactive oxygen species modulator 1)

Link: https://pubchem.ncbi.nlm.nih.gov/compound/1297
